Gene set: Synaptoneurosomal Engaged Nmda-R Stimulation GSE122724 1
Species: Mus musculus
Database: Enrichr library RNAseq Automatic GEO Signatures Mouse
Study: GSE122724
Set type: genes differentially expressed between conditions of a GEO RNA-seq study

Up-regulated or higher (249):
Phip, Gm44821, Gm13323, Asxl3, Zfp37, Traf5, Ap1s3, Mtrnr2l7, Gm42785, Kansl1l, Grk4, Gm29666, Gm20257, Zfp780b, Khdrbs2, Pnisr, GM21962, Zfp101, Ppip5k2, E2f7, Triml1, Zmat1, Rbm6, Slfn9, Neurl3,
Ttc14, Unc13b, Cip2a, Lamb3, Ms4a4b, Atg16l1, Gm17131, Cfap54, Cxcr2, Sik2, Zfp280d, Hectd2, Dscc1, Cd46, Arid4b, Raph1, Cdr1, Gm5590, Cspp1, Krit1, Cd84, Cenpi, Gm42927, Atad2b, Cyb5r4,
Gm16223, Zfp709, Slc38a6, Catspere2, Pot1b, Brwd1, Klf11, mt-Atp8, Slc10a2, Cttnbp2, Gm6483, Gng13, Gin1, Sclt1, Or12j5, Zfp1006, Ccser1, Gls, Gm11231, Nyap2, Tet2, Gm21769, Spaca6, Gm57858, Gm16588,
Ogt, Asxl2, 6820431F20Rik, Hace1, Gm44578, Pan3, mt-Cytb, Strbp, Dop1a, Gm43540, Cpsf6, Fam135a, F830016B08Rik, Slf1, Ccnl1, Gm2011, Gm28438, Dennd5b, Carf, C920009B18Rik, G430049J08Rik, R3hdm1, Mbnl3, Gm11225, Pstk,
Csnk1g1, Emsy, Cep162, mt-Nd6, Mdm4, Swt1, Tnfrsf13c, Hacd1, Ints6l, Eml5, Nktr, Cpa6, Dnai4, Kdm7a, Styk1, mt-Nd4l, Smg1, Gm21244, E030030I06Rik, Trank1, Fblim1, mt-Nd2, Zfp950, Slf2, AW822252,
Lcp1, Abhd18, N4bp2l2, RP23-417L14.6, Ubn2, Tasp1, Ryr3, Fsd1l, Rbm4, GM21750, Brpf1, Snhg11, Clk4, Rsrp1, Nox4, Armc2, Fdxacb1, Creb5, Gm14391, Mterf3, GM21833, Rfx7, Myo9a, Ccdc148, Zfp964,
Slc9b2, Luc7l2, Gm14740, mt-Nd4, Dmxl1, 5730480H06Rik, Zc3h7a, Vps50, Rbm25, Gm37515, AC132444.6, Rab9b, Fam229b, Srek1, Sacs, Rpgrip1l, Gm12103, Ascc3, Gm11879, GM21897, Skint8, Dync2h1, Sytl4, Acss3, Gm42718,
Fgd4, Gm21092, Rtl1, Pign, Nopchap1, Tbp, Zbed6, Arglu1, Plcl2, Gm17970, Gm43498, AC182748.2, Dhx33, Gm38393, Wsb1, Haus8, Gm6211, Sergef, Cd2ap, Mtf2, Hook1, Gm6197, Senp7, 9930111J21Rik2, Orc4,
Zcchc4, Arpp21, Ankrd12, Pikfyve, Stxbp5l, Ccnt2, Rabgap1l, RP23-281F13.1, Gm12792, Zfp322a, Gm45038, Ube3a, Tsga10, mt-Nd1, Zcchc7, Mmp12, GM17555, Srsf11, Pkib, Gm44715, Ssh2, AC182748.3, Shld1, Ncapd2, Casp4,
Gm26937, Zfp260, Phf14, 4933427D14Rik, Gm5316, Rundc3b, Gm13303, GM10974, BC005561, Tmem72, Zfp644, Gm43960, Tia1, Bicd1, Acer3, Pi15, Lrrc17, Cmah, Fnbp1l, Usp29, Nfatc3, Sgk3, Ccdc60, Ralgapa2

Down-regulated or lower (250):
Gm8203, Slc12a9, Ctsl, Olfm2, Prdx5, Plxnb1, Spns1, Mvk, Gstp1, Cox5a, Gm10241, Id4, Tmem259, Cd63, Rnasek, Sardh, Fgfrl1, Igsf8, Cst3, H4c8, Fabp5, Higd2a, Lrp10, Mid1ip1, Aldh1l1,
Pebp1, Plbd2, Emc4, Eif6, Mlc1, Psap, Hepacam, Aplp1, Fbxo2, S100a1, Mlf2, Ttyh3, Gpr135, H4c18, Col4a2, Galnt2, Ptprf, Rhoc, S100a6, Tmem132a, Necap2, Nherf1, Gm14388, Sema6b, Matn4,
S100a16, GM20425, Adrb1, Prdx6, Olig1, GM20390, Adgrg1, Cbarp, Fam181b, Ndufb6, Fjx1, Arl6ip5, Tagln3, Hopx, Rtn4rl2, Gjc2, Slc12a4, Tmem145, Rad23a, H2aj, Pcdh1, Atp5mc3, Grm2, Tmed2b, Hmg20b,
Smox, Atp5f1a, Yipf3, Gpr37l1, Nnat, Slc35a2, Wnt6, Axl, Wscd1, Sstr4, Gm6166, Pink1, Nrxn2, Fgfr3, Tubb2b, Ergic3, Nog, Polr2e, Gsn, Macrod1, Scamp3, Fabp7, Gatd3a, Prkcsh, Slc7a10,
Acads, Htra1, Rgma, Uqcrc1, Col1a2, Lxn, Lmf2, Cyba, Cox6a1, Grn, Ddr1, Sdc4, Oaz1, Slc7a4, Isoc2a, Ctnna1, Rnf187, Snx3, Ggt7, Creld1, Pomgnt2, Mpc1-ps, Tmem59, Eva1a, H2bc4,
Bsg, Mif, Ppp1r3g, Prr7, Cldn11, Bmyc, Cxcl14, Sox21, Gas6, Psmb5, Rbm42, Cebpa, Cmtm5, Lcat, Fads2, Lgmn, Selenom, Inppl1, Aldoc, C1qtnf4, Atp5f1d, Lsm4, Uqcc3, Ccn3, Nid2,
Chchd2, Pcdh8, C1ql2, Hspa5, Cpe, Cavin1, Col6a2, Snta1, Akt1s1, Mpnd, Rgcc, Col6a1, Dlk2, Mag, Slc22a17, Idh2, Cotl1, Gamt, Cspg5, H4c4, S100a13, Lrp1, Rtl8a, Fkbp4, Fzd2,
Ndufa13, Suclg2, Ppib, Gpc1, Atp5f1b, Ndufa1, Igsf21, Spr, Rabac1, Slc6a11, Rab11b-ps2, Ntsr2, Dhrs1, Sparcl1, Mfge8, Scand1, Sez6, Yif1b, Bckdha, Mt1, Hspg2, Fn1, Eln, Itm2b, Col9a3,
Rnaset2a, Pgp, Emc10, Syngr3, Crip2, Tmem198, CR974586.6, Ndrg2, Fkbp8, Chchd10, Pcyox1l, Pcdhgc3, Crtac1, Pigs, Olfml2a, Dhrs7, Acadl, Dner, Igfbp7, Edf1, Csrp1, Naxd, Cadm4, Islr2, Icam5,
Polr3h, Slc32a1, Gm4735, Pfn1, Plcb3, Slc25a18, Cntfr, Pdlim2, Gpr162, Map2k2, Fam171a2, Manbal, Col1a1, Atp5po, Fcgrt, Notch1, Gpaa1, Adamts4, Ndufs7, H2ac19, H2-Ab1, Bcan, H4c1, Sap18b, Grin2c
